Organism: Homo sapiens
Source: Enrichr library Sciplex Drug Perturbation Signatures 2025
Set type: genes differentially expressed after treatment with a drug or compound
Resource: https://jaspar.elixir.no/

Up-regulated or higher (499):
NCOA6 EIF3A PILRA MYOF PREX1 TMTC2 RPL35 RAD23B CREB1 LRRC59 RHOT1 SGMS1 ZMYM5 RAD51C TRA2A RBL1 EVL MED12 RET RBBP4 WDR33 PTGES3 WIPF1 CTBP2 GSK3B
STT3B CHPF DDX50 MYBL1 SPAG9 TOR1AIP1 TASP1 IBTK ATP2A3 PMM2 NFE2L2 FHIT ATP2B4 SETD1B FOXJ3 NAALADL2 MANBA FLOT1 MARCHF6 DLG1 ST8SIA4 ADAMTS9 TXNDC12 PKIB GCH1
MLPH MAPK1IP1L OSGIN2 CLTC ERC2 SYT1 NCOR2 ASTN2 STRN3 SLC7A2 GORASP2 TULP4 VTA1 SRPK2 HM13 PLPP1 TENM3 MYO10 SPTAN1 RAB10 IDE TAOK3 KMT5B PJA2 LRPPRC
SIPA1L1 TENM4 UBE4A SULT2B1 SSR1 STK40 PGR USP32 PRKCI TFG CYSTM1 SOS1 STRBP GMEB2 PALS1 PRPF3 EEF1A2 TRPM7 CELSR1 RAB21 RAB6A SFTPA2 SND1 AFF4 PPM1D
UBE2J1 TATDN1 TNRC18 SSR3 HSH2D TMED10 FUBP3 TMEM167A PIK3C2A PPIB SLC9A8 USP34 ARF4 SMARCA4 RPS9 GREB1 GFPT1 RELB SERINC5 AHCYL2 MYO16 QPCTL SLC3A2 DYNC1H1 SNX6
RNF130 NFX1 CLTA AKR1A1 ACBD5 FAM241A KRT18 BCAR1 EEF2 MARK3 EIF3E SLC25A13 ECD CRK LIN7A DARS1 ADNP MCF2L WWC1 FBXO28 NAP1L1 ABL2 GMDS ACTN1 KAT6B
DNAJC9 GTF2F2 MYO6 PRKCE AHCYL1 MDGA2 ATXN7 RNF216 RPS19 ELP2 NPR2 QRICH1 FCHSD2 USP14 SHTN1 CYB5B GPATCH2L ANAPC5 TRAF3 ITPR2 LAMA4 SEC16A CPEB2 CFAP161 FRS2
RPS27 HACL2 LRBA TNPO3 JMJD1C DUSP16 GNS GOLGA2 ATP6V0D1 AVL9 SSR2 ACTN4 ACER3 EGLN1 FAM168B METAP2 STARD10 FNBP4 NRP1 SRP54 SGPP1 BASP1 PDS5A ESR1 UIMC1
SFXN1 GRHL2 TBK1 SPTLC2 ANKRD17 CEMIP2 TFF1 LATS1 PARN HIBCH ETF1 ANKIB1 CUX1 KIAA0319L APPBP2 FLII CCDC47 CCDC170 HYOU1 LPGAT1 RAB22A MIPEP CDC27 MAP3K13 IREB2
LDLR RGS22 ELAPOR1 GLCCI1 AK8 RREB1 PTPN1 TPD52L1 CLASP2 IFRD1 NUCB2 NCKAP1 ARID2 ITGA2 CYB561 MALRD1 LTBP1 PUS7 TMEM87A ARFGEF2 LARP4B UGDH SEPTIN9 POLR2A LRIG1
SUCO SYNJ2BP SPATA7 TRIP4 DEPDC5 TRPC4AP SNU13 PTEN ZNF644 RRBP1 HNRNPC TFF3 TRIM37 KPNA2 RPS28 BRD4 PTRH2 BAG1 RAB11FIP1 FOXK2 CSNK1D EIF4ENIF1 PDIA5 SPINT2 KIAA1217
PABPC1 MED13L LRMDA IER5L NPEPPS STARD13 LSR USP8 FRYL KSR2 IER3 FBXO31 RYBP FUT8 TEX14 RNFT1 INTS2 RAP1B HOMER1 SPPL2A HS3ST3A1 P4HB AZIN1 MLEC UGCG
TMEM181 ATP1B1 SCFD2 ZKSCAN1 ZBTB11 NPC1 TDG RPL13A SPG11 MAP4K3 RPS29 YME1L1 NANS CHST15 PCBP2 RPS17 TET3 PDCD4 SEC63 GAPDH NOTCH3 SMG1 MACC1 GRB2 DIPK2A
TBX2 WWP1 SIAH2 MARVELD2 CPA6 MSI2 GPHN NOS1AP PUM2 TAF1B KRT19 ZCCHC14 YWHAZ KDM2A MROH1 SEC24D PARD3B NUFIP2 PDXDC1 GULP1 LRPAP1 PCNX1 COX19 SELENOT ESRP1
MXD1 TMEM168 THOC2 SLC25A33 B4GALT1 SLC26A2 R3HDM1 HERC4 TACC2 RALGPS1 VIRMA SLCO3A1 EEIG2 GSN PAAF1 CREB3L2 GDI2 STC1 AKAP8 RPS12 HNRNPLL ZFAND3 MICAL2 GREB1L GTF2I
CDC42BPB ZMIZ1 EIF2AK3 RPL28 RPL31 LARGE1 TLK1 ZNRF3 NOL10 TOB1 SYTL4 RBM47 USO1 FRMD5 ODF2 SECISBP2 ZBTB35 ARFGEF1 LMX1B ITPKC TPBG DSCAM ZC3HAV1 KANTR TBC1D9
TEAD1 ATP5MC2 PCF11 GPHRA ZSWIM6 BTBD1 SLC38A12 UBE2B SLC24A3 VTI1A FAM20B DOCK6 TNFRSF10B PRKD2 ERN1 ALCAM DCAF4 EXD3 JAK2 SEC14L1 HSDL2 TPM4 BRIP1 PPM1H PICALM
BRAF YWHAG CFDP1 RCC1 TMEM192 NBPF12 KIF13A PTK2 KRT8 CAPN7 KDM5B SCFD1 CANX CTTN ETFA MDM2 TIAM2 RNF43 MSL2 PTPN3 RABEP1 FRMD3 PLCB1 ARID5B DPP8
ZFR TAF13 SH3BP5 OPA3 APTX TMEM248 NSMCE2 NT5C3A DLG5 GABPB1 MAP3K7 SLC25A21 CCT4 NR4A3 RPL35A LONRF2 FAM222B SULF2 RPN2 CHCHD3 WASHC5 COLEC12 NCKAP5 UBAP2 RBM25
RPS16 TMEM120B SLC33A1 MLXIP METTL2A RPLP0 MVP GOLPH3L COBLL1 KIF2A RABGEF1 SEL1L RPL30 FNDC3B RPLP1 SUPT6H EZR PRSS23 TBC1D30 GTF2IRD1 COX6C RPL37A CASK SENP5

Down-regulated or lower (496):
MUSK, SLC7A1, AFAP1, KAZN, CPT1A, TUBB4B, SIPA1L3, HP1BP3, SKA2, ASAP1, GATA3, RPL8, RPS6KA5, XPO1, CNPY3, FOXO1, SERPINA3, PRKCA, LOC112694756, CSDE1, TGFB2, ATAD2, DEK, KIAA0586, CTNND2,
PPP2R5E, SLC16A7, LMBR1, MAGED2, RERE, SMYD3, SLC6A14, LDLRAD4, SIDT1, ZMYND11, GNGT1, PRPF38B, ACBD6, MAP7, ZNF106, SLC4A10, BARD1, GPRC5A, MKI67, HIVEP3, ANLN, HNRNPU, RNASE12, HLA-E, VGLL4,
STK24, TMEM178B, ZNF804B, LY6E, CENPP, BCAS1, STK38, CEP350, KNL1, CACNA1C, DOCK1, DIAPH1, FREM2, PPP6R3, MYH9, COL18A1, BACE1, AHNAK, UBL3, PCNT, ATP9A, TANC2, SRSF4, PRDX5, ECE1,
PLK2, MBTPS1, SPOPL, SSBP2, HS6ST3, ABCA12, H1-10, FASN, PBX3, NEDD4L, WDR70, DLGAP3, ELOVL6, WWOX, INPP4B, MCL1, ANO10, IFI6, ADIPOR2, HLTF, EEA1, IFNAR1, SET, PRKD1, SPIRE1,
AUTS2, ITPRID2, BSG, SLC39A6, KIF20B, PKMYT1, HCFC1, PPM1G, EIF4G1, PBRM1, SMAD3, DENND1B, ISG15, SNRPD2, NEK7, PKM, ZNF609, SYTL2, YWHAB, KRT80, SPNS1, CHD9, MCM4, SRGAP2, SCD,
DSPP, DTNA, PCED1B, MCM7, RAB33B, SUMF2, APRT, IGFBP5, UBN1, PTBP1, ANK3, NRIP1, RAD9A, ENO1, FMN1, MAGI3, ANKRD28, CALCOCO2, DDX27, NT5C2, TPR, MBTD1, TBL1XR1, DIAPH2, DAD1,
NHS, NCAM2, YWHAE, TUG1, TAF15, DGKH, ZHX2, IGSF3, APLP2, THADA, ARHGAP35, SCUBE2, BAZ2B, GLRA3, HDGFL3, TLN2, NEBL, NCOA3, DST, KCTD3, CDV3, EMP2, CTSD, TUFM, SRRM1,
CTTNBP2NL, RAB31, EPHA6, HMGB1, FHIP1A, MAP3K1, CADPS2, DCDC2, BBX, ANKS1B, TPI1, HSP90AA1, RB1CC1, EPRS1, PARD3, RABL6, PLXDC2, EPHA4, ABHD2, DNASE2, HDLBP, SLC9A1, TACC1, CLIP1, SMCHD1,
TMEM150C, SMC4, CACNG4, H2AZ1, SYTL5, CXXC5, TNFRSF12A, PRRC2C, MRPL30, H2AJ, THBS1, CCND1, CBX5, UBE2O, MUC16, TOM1L2, SYCP2, KMT2C, STK39, TANK, TMEM164, GNAQ, RUSC2, PTPRK, SGCG,
RANBP17, TRPS1, APP, PRC1, AGAP1, GATAD2B, ERBIN, SLC38A2, PDXK, AK1, FBXL17, ZFP36L2, ARID3A, CCNT1, ZNF718, NR2C1, TOP6BL, BCAS3, GAREM1, CST3, DPYD, SERINC3, TNRC6B, CAMK1D, CERS6,
ZNF704, TUBA1B, RPS2, SPTBN1, ATP2B1, ZMYND8, LNPK, PLEKHA5, ZNF512B, PAPOLA, STAU2, PBX1, ARHGAP24, THRB, APBB2, CDK13, SLC35H1, CAPN8, FLNB, SRRM2, MYO1B, IPO9, GAPVD1, RNF24, ZNRF1,
MACROD2, MYB, SMARCA5, THSD4, RALGAPA2, EMSY, FANCM, H3-3B, GNB2, PAPSS2, ERBB3, NHSL1, VPS13B, CALM1, KMT2A, SEMA3C, TFDP2, AKAP9, TMEM64, BMP7, SACK1B, RPL7, POTEF, POGZ, FOXP1,
KYNU, CLSTN2, H4C3, SIL1, TMBIM6, SLC38A1, MYL12A, WASL, RBM15, SNX29, TRIM33, CFAP44, UBB, TRIM24, MAML3, DAAM1, CNKSR3, FNBP1, EXOC6B, NR2F2, ERBB4, TSC22D1, HMCN1, ITGB4, RPL19,
EPHA7, LAPTM4A, ALG3, TMPO, FANCI, ADGRG6, MYL6, S100A11, SHANK2, ARSD, HUWE1, LRP1B, LRP10, AGR2, PHB2, KTN1, AOPEP, SPIDR, FOXO3, SLC1A5, EIF5, MLLT3, RUSF1, BICDL1, GPC6,
PARD6B, ANXA2, RGS6, UTRN, ADARB1, SASH1, MARCKS, MAP3K5, PFKFB3, BCAS4, GNA14, SON, ADGRV1, PRPF6, FGF13, UBTF, PSMD5, OSBPL9, PDS5B, MCM6, ULK1, PTPRG, PLEKHA7, PPP1R13B, PAWR,
SMIM14, CELSR2, MPP2, TIAM1, TTF2, SOX4, HSPA8, PDZRN3, RPL38, CDC73, PACS1, RDX, GFRA1, RAD51B, TCF12, MMAB, ATXN1, NRCAM, RALGPS2, POLE, IRS1, PMEPA1, RPL7A, DENND4C, GABPB2,
DNAJC22, CDK19, MAST4, TPX2, SHISA9, HNRNPUL1, CRIM1, VAV2, TMCC1, CCSER1, ACSL3, MGAT5, ASH1L, LGALS3BP, BTBD9, PPP3CA, NRBP1, LPCAT1, CREBBP, PKP4, CGN, LRCH3, SPRED2, NOL8, PTPRE,
MAVS, SDK1, EP400, HACD3, CBFB, HSPB1, RRM2, SERBP1, LCOR, BPTF, CENPF, AREG, ADI1, ANKRD44, COX5B, RGS12, SERINC1, TCF7L1, TAOK2, ACTG1, TGOLN2, TAC4, PNKD, TOP2A, FGF12,
PKN2, FOXN3, AMZ1, ANKRD11, IQGAP1, CEACAM5, TUBD1, PRRT3, SDC1, PPDPF, EIF2AK2, NCAPD2, GNAS, MBNL1, DHDDS, LRIF1, ST6GALNAC2, IGF1R, CPNE3, XYLT1, MAP3K3, ASPM, ITM2B, PRKDC, DNMBP,
CADM1, HELZ, SYT12, TPT1, MTMR3, PFN1, VPS13A, PGAP6, ELF2, PRRC2B, NSD3, NUCKS1, MBNL3, CLDN3, DYNC2I2, JARID2, TK1, EPB41L2, PRR11, PERP, SYNE2

Gene set: MCF7 AT9283 10UM 24H
